Organism: Homo sapiens
Source: Harmonizome dataset LINCS L1000 CMAP CRISPR Knockout Consensus Signatures
Set type: gene perturbation
Association: gene-gene associations by differential expression of gene A following perturbation of gene B
Measurement: gene expression by L1000 assay

Increased expression (250):
IDO1 CXCL9 SSBP2 CXCL10 DCK CLEC2B S100A2 CCL19 PRKAR2B LSM5 FIS1 ADAMDEC1 P2RY14 ENPP2 CXCL11 RPA3 CNN3 LY96 ADH5 SELENOP AKR1C3 ARPP19 ADH1B JCHAIN PLEKHF2
COMMD8 C1QA CLIC2 RNASE1 TMT1A TNFAIP8 SPRED2 PEA15 IQGAP2 TMEM14A COMMD10 SLC16A1 CP MAD2L1 GIMAP6 MS4A4A ALDH1A1 NSL1 SUB1 PDCD10 DUT H1-2 CXCL13 TXNDC9 FAM3C
FGL2 RAB38 CHN1 PDGFC CAPZA2 GZMA TRIB2 CALD1 GCH1 GET1 TMEM106B KCNJ2 GATM NIPSNAP2 DPYD CKS1B GNG11 PCLAF PTK2 SKP2 TMEM126B STK17A RCAN2 ATF1 SEC23A
PSMD10 TSPAN6 EGLN3 MAT2B TCF4 SNAI2 GGH GBP1 SPARCL1 MED28 NDUFS4 CLDND1 H2BC12 SRC PPP2R3C GUCY1A1 CDC20 RCN2 TBC1D9 FZD6 ADH1C C1D COL4A5 HNMT PCK1
MRPL13 TMX1 NDUFB6 PSMA2 CD40 PLPP3 SPRY1 FRZB HOXB2 IGFBP2 POLB IMPA1 PMP22 DPY19L4 SNX10 GNG10 AP3S1 TFEC HSPB1 LRRC40 TCEAL9 DNAJC15 CHI3L1 COPS4 MS4A6A
HINT1 ADAM9 MMD ACP5 DSE DNASE1L3 DLG1 FGF13 ZEB1 NUSAP1 FASTKD3 MICALL1 ITGB3BP LGALS2 UBL3 RNASE6 CPB1 UAP1 GNAO1 EMX2 TIMP3 COXFA4L2 TSPAN13 SAR1B THAP12
PLA2G2A CAAP1 TTK SERPINE2 TFPI CCNG2 SDC2 RBX1 GTF2H5 FBXO3 CD209 BET1 EMCN HMGB2 KAT2B DEPP1 PDE2A TPRKB FNDC3A FGFR3 C1QB CRYZ ATG5 CPA3 SOCS5
PEX2 CHMP5 NUP37 BNIP3 RUFY3 TBPL1 RBM3 RSL24D1 HPRT1 TMEM14B PLCB1 APOBEC3G OIP5 WTAP METTL5 PLOD2 CFH ASPH PEX3 NDN UGT2B17 TTC33 SKP1 ADIRF HLA-DMB
SCGB1D2 GTF2A2 SUCLA2 PFN2 EVI2A SEPTIN10 TMEM165 SOCS1 CAV1 MECOM KDELR2 TAGLN2 IGSF6 ID1 UBE2J1 ASF1A TMED7 DUSP11 CTSK GIMAP4 CGRRF1 KRT5 ANPEP AP1AR AIMP1
ARPC1A CBX3 ARB2A LYRM4 NPTN CCL8 AMD1 MPZL2 SST CFI RGL1 TOM1L1 CERK TSPAN7 GSTA1 HLA-DPA1 ELK3 CDO1 PALLD POLE2 ABCG1 TWF1 COBLL1 SLC2A4RG CD164

Decreased expression (250):
HSPA1A, CXCL8, S100A8, ADO, CXCL5, KLK11, TCN1, LCN2, TENT5A, TNFRSF10B, CEMIP, TESC, CXCL1, BMP4, INHBA, PROM1, XPO7, CX3CR1, S100A11, ALDH3B1, KLK10, SLC1A1, FERMT1, APOD, CYBA,
QPCT, PDZK1IP1, KRT7, TFF1, CXCL3, CEACAM5, LRP4, NOLC1, GPX2, MSLN, S100A9, SORBS3, ELF3, ZMAT3, ASCL1, E2F2, COBL, CST1, CDKN1A, GAS1, HAL, PABPC4, RAB11FIP1, SCUBE2, ETFB,
NPEPL1, MVP, PXDN, HS2ST1, BEX1, SNAP25, COL11A1, ZC3HAV1, LAT2, KCNJ16, CALCA, CRABP2, KLF6, STXBP2, TACSTD2, ASS1, PITX3, DPEP1, S100A12, KLK7, GATA6, VAMP8, TSPO, CLEC11A, PPBP,
CRAT, CRISPLD2, INSR, PPIF, FGFR1, CALB1, SIK1, SLC2A3, GLDC, THBS2, PIM1, IER5, BMP2, SEZ6L2, ELANE, GLA, MT1X, FASTKD5, ZFP36L2, NRCAM, EGR2, CHMP2A, NVL, TAPBP, CYP24A1,
EPCAM, CCND3, RRS1, FBP1, ADCY9, IRS2, BAX, COLGALT2, PLK1, ADGRG6, DDX21, EEF1A2, RUNX1, MKNK2, ERBB3, GPRC5A, CEBPB, LGALS4, INAVA, MYH7B, LMCD1, TRPM4, OLFML3, S100P, CSNK1E,
MICAL2, RHBDF1, BCL3, RNASET2, CXCL2, MYH10, FOXC1, MX1, BGN, AHNAK, SEMA5A, BAG3, HBEGF, OXTR, PYCARD, EIF6, RNF128, RET, PEBP1, KBTBD11, PTCH1, PCSK1N, NR4A2, GPX7, NOL3,
SLPI, NOTCH2NLA, MYO6, PADI2, ERBB2, DNAJB1, PRG2, FOXJ3, ATP1A1, FCGBP, CA6, SPP1, LGALS3BP, VDAC2, OGA, CTSE, TUBB6, SATB2, CLDN1, ECPAS, JMJD6, SLC39A14, PRTN3, ST8SIA1, AZU1,
ECM1, JUP, CRISP3, PMP2, IRAK1, KCNF1, SLC67A1, FHOD3, VPREB1, PLAUR, TEX10, KCNK12, KLK13, LAMP5, NDRG4, NRIP3, SCEL, RNASE2, TST, SPR, WWC1, CTSD, SEMA3B, HSPA6, PF4,
NEBL, PLOD3, CHAC1, PLCB4, PHLDA2, SMAD3, TCF7, GATAD2A, ALDH3B2, EHD3, MFAP3L, TUFM, STEAP3, TIMP4, PTPN1, PKD1P1, CRCT1, SMC1A, ATP6AP1, RUNX3, IL33R, MEF2C, VNN1, PLAAT3, DSG1,
CTPS1, MISP, PABPC3, CALCB, LRRFIP1, TP53, SIRPA, BRD2, MMP7, SLC6A14, APBA2, LIF, ENGASE, FAR2, GUCY2C, LARP4B, TG, PVR, MARCO, CD37, HDLBP, SERPINA3, ZDHHC11, AGTPBP1, ME3

Gene list: BPI
bactericidal/permeability-increasing protein. This gene encodes a lipopolysaccharide binding protein. It is associated with human neutrophil granules and has antimicrobial activity against gram-negative organisms. [provided by RefSeq, Nov 2014] (NCBI Entrez Gene Database, 671)
Link: https://ncbi.nlm.nih.gov/gene/671
